BRD-K19220233_JNK-9L_MDAMB231_3_h_10_um
Homo sapiens, Harmonizome dataset LINCS L1000 CMAP Signatures of Differentially Expressed Genes for Small Molecules

Set type: small molecule perturbation
Association: gene-small molecule associations by differential expression of gene following small molecule perturbation
Measurement: gene expression by L1000 assay

Increased expression (47):
RBP1, COMMD8, KDM5D, ADA2, CLDN18, 1060P11.3, ADAM28, EIF1AY, TNNC1, CHMP4A, HOPX, PODXL, ST6GAL1, DNAJC12, ALCAM, TSPAN8, PADI2, MAGEA6, TSPAN13, AKR1B10, AXL, DLK1, PAPSS1, PDGFRA, DDX3Y,
CDH2, CD302, CEBPA, RPS4Y1, COL1A2, GPM6A, ALDH1A1, IL13RA2, HIP1, SPINK2, POPDC3, PLAC8, SEL1L3, ALDH3B1, AREG, CPVL, PTP4A3, SATB1, MAGEA3, MAGEA12, BEX1, ITFG1

Decreased expression (154):
MAT2A, SCGB2A1, MAD2L1BP, MID1IP1, ZNF281, CHI3L1, FZD7, TLK2, PFKFB3, GMNN, SAP30, RNF111, RPP38, PLK2, MEIS2, HES1, PELO, DCLK1, SH3BGRL, OSR2, ZNF12, IER3, ID3, JUNB, JAG1,
LRIG1, NFIL3, CDC25A, FN1, STK26, NTRK2, IVNS1ABP, JMJD6, GADD45B, SPP1, SFRP4, CITED2, ARID4B, RLF, KRT14, CCN1, KLF5, FASTKD5, EFNB2, MYC, CDKN1B, PTRH2, CDK5R1, HILPDA, FEM1B,
FOXO1, DNAJB9, BMP4, ARHGEF3, NEFM, BAMBI, NR4A2, GEM, ATXN7, CXCR4, ZNF394, SNAI2, DDX28, ADM, PPM1D, ZNF267, HOXA10, SMAD3, TOB2, MTF2, CHD7, ZFP36L1, CLP1, CD24, SOX4,
LTF, XBP1, MAFB, TGFBR3, MED17, RSBN1, MMP12, XIST, IER5, CNOT4, PCP4, ETS2, SGK1, DUSP4, BTG2, BCL10, POLR1C, SOX9, AHR, INSIG1, IRS2, P2RX5, RRS1, GREM1, CCNF,
MMP9, FLRT3, MCL1, DCLRE1C, SOD2, PIK3R1, CXCL14, CD9, RRP8, TIPARP, MED21, ABL1, FBXL12, THBS1, TNC, CYP1B1, NXT1, ATF3, RBM15, GTF2B, PRDM2, HMGCS1, CDC42EP4, FOXO3, BTG1,
AUTS2, DNAJB1, KCTD12, SNRK, ZFP36L2, VEGFA, SLC2A3, PTPRO, TACSTD2, TGIF1, SMG8, DUSP6, KIN, CHIC2, SPRY2, MAFF, PMP22, WEE1, RGS2, NFKBIA, DYRK2, RIN2, CELF2, VGLL4, PHLDA1,
NRIP1, DDIT4, BAG3, ARL4C
